Organism: Mus musculus
Source: Enrichr library HDSigDB Mouse 2021
Set type: gene signatures collected for Huntington's disease research
Resource: https://www.hdinhd.org/

Genes (39):
Adora2b, Atf7ip, Ccdc80, Cd72, Cfap20dc, Dnah6, Dpy19l1, Dubr, Entpd4, Fam163a, Fancg, Fggy, Flnb, Gdpd3, Idua, Ints7, Iqgap2, Kcnn2, Klk6, Mas1, Mir485, Mir665, Mir668, Mlec, Mns1,
Nt5dc3, Obscn, Pcdhb15, Pcdhb16, Pcdhb3, Pla2g4e, Plxdc1, Rasgrp3, Slc35f3, Slc37a4, Spp1, Stk10, Trappc2l, Wdfy1

Gene set: Genes Up-Regulated In Expression In Striatum Of 90 D HdhQ111 HD Mice With mGluR5 Null Background GSE50379
Study: GSE50379
